Gene set: BRD-K29395450_PIK-93_MDAMB231_3_h_10_um
Species: Homo sapiens
Database: Harmonizome dataset LINCS L1000 CMAP Signatures of Differentially Expressed Genes for Small Molecules
Set type: small molecule perturbation
Association: gene-small molecule associations by differential expression of gene following small molecule perturbation
Measurement: gene expression by L1000 assay

Increased expression (48):
- ATF4 (activating transcription factor 4)
- STX1A (syntaxin 1A)
- 1060P11.3
- MMD (monocyte to macrophage differentiation associated)
- PHLDA1 (pleckstrin homology like domain family A member 1)
- SRPX (sushi repeat containing protein X-linked)
- CLEC2B (C-type lectin domain family 2 member B)
- BASP1 (brain abundant membrane attached signal protein 1)
- SWAP70 (switching B cell complex subunit SWAP70)
- ABL1 (ABL proto-oncogene 1, non-receptor tyrosine kinase)
- MT1M (metallothionein 1M)
- CD55 (CD55 molecule (Cromer blood group))
- JCHAIN (joining chain of multimeric IgA and IgM)
- MEG3 (maternally expressed 3)
- RGS4 (regulator of G protein signaling 4)
- EIF5 (eukaryotic translation initiation factor 5)
- TESC (tescalcin)
- IGHD (immunoglobulin heavy constant delta)
- ZMIZ1 (zinc finger MIZ-type containing 1)
- GADD45B (growth arrest and DNA damage inducible beta)
- PIP4K2B (phosphatidylinositol-5-phosphate 4-kinase type 2 beta)
- F2RL1 (F2R like trypsin receptor 1)
- TCL1A (TCL1 family AKT coactivator A)
- IGHM (immunoglobulin heavy constant mu)
- RTN1 (reticulon 1)
- WSB1 (WD repeat and SOCS box containing 1)
- DLK1 (delta like non-canonical Notch ligand 1)
- PAX5 (paired box 5)
- SERPINI1 (serpin family I member 1)
- TCIM (transcriptional and immune response regulator)
- DDIT4 (DNA damage inducible transcript 4)
- PFKFB3 (6-phosphofructo-2-kinase/fructose-2,6-biphosphatase 3)
- SPINK1 (serine peptidase inhibitor Kazal type 1)
- TXNIP (thioredoxin interacting protein)
- TXNL4B (thioredoxin like 4B)
- ADD3 (adducin 3)
- LASP1 (LIM and SH3 protein 1)
- SAT1 (spermidine/spermine N1-acetyltransferase 1)
- BTG1 (BTG anti-proliferation factor 1)
- RASA1 (RAS p21 protein activator 1)
- TMC5 (transmembrane channel like 5)
- SST (somatostatin)
- PDCD4 (programmed cell death 4)
- TSC22D3 (TSC22 domain family member 3)
- RUBCNL (rubicon like autophagy enhancer)
- POU2AF1 (POU class 2 homeobox associating factor 1)
- MAFF (MAF bZIP transcription factor F)
- AKR1C1 (aldo-keto reductase family 1 member C1)

Decreased expression (38):
ABCE1 BEX4 CCNE1 CD24 CD74 COL1A1 COL3A1 CX3CR1 DHCR7 EIF1AY GATM HMGCS1 HSPB8 ID4 IMPA2 ITGB2 KANK1 LTF MAP7 MSMO1 MYCL MYCN NETO2 PFN2 PI3
RCAN1 RRS1 S100A12 SCRG1 SELL SORL1 SPARC SYNM TACSTD2 TBX2 TES UGT2B17 VCAM1
